Set: LJP008 A549 24H-BIX-01294-1.11
Species: Homo sapiens
Database: Enrichr library LINCS L1000 Chem Pert
Set type: genes differentially expressed after treatment with a drug or compound
Resource: https://clue.io/

Up-regulated or higher (7):
- TOB1 (transducer of ERBB2, 1)
- C6orf62 (chromosome 6 open reading frame 62)
- CA2 (carbonic anhydrase 2)
- RGS1 (regulator of G protein signaling 1)
- FBXO11 (F-box protein 11)
- AREG (amphiregulin)
- PRKAR2B (protein kinase cAMP-dependent type II regulatory subunit beta)

Down-regulated or lower (2):
- ACTC1 (actin alpha cardiac muscle 1)
- AQP3 (aquaporin 3 (Gill blood group))
